Organism: Homo sapiens
Source: Harmonizome dataset Tahoe Therapeutics Tahoe 100M Perturbation Atlas
Set type: drug perturbation
Association: gene-drug perturbation associations by differential expression of gene following drug perturbation
Measurement: gene expression by RNA-seq

Increased expression (100):
THSD4, MSI2, GMDS, EPS8, EEF2, PABPC1, CALB1, IL1RAPL1, GAPDH, AHNAK, IFRD1, LGR5, HNRNPA2B1, HSPA5, CANX, RPL35A, DENND1A, RPS8, FLNB, HSP90B1, ZCCHC7, ESYT2, SEC31A, BIRC6, CTBP2,
RPLP0, LPP, SLMAP, PPARG, ARIH1, MYO5B, ALCAM, P4HB, RPL23, P4HA1, USP3, RPS3, RPL12, WAC, PPP3CA, FBXW7, PELI1, RPL34, COBL, AOPEP, LAMB3, HSP90AA1, ENO1, HSP90AB1, FAT1,
PIK3C2A, RPL13A, MGAT5, LIN54, UBE2H, ANKRD17, NPSR1, ANXA2, KRT18, AFDN, PYGB, DNM2, MPRIP, HSPD1, DSPP, SLTM, RREB1, DGKD, SERPINE2, GRB10, PDIA3, MLEC, PTK2, MAML2, KIAA1671,
KRT8, SBF2, PDIA4, CALU, MAP4K5, SND1, EIF4G2, CEACAM5, RPS27A, DLG1, PHLDA1, NAP1L4, STK39, GNPDA1, FTH1, PIK3AP1, RAB3GAP1, PUM1, NCOR2, MYOF, TC2N, MARCHF6, PTPN12, ANO1, MED13L

Decreased expression (100):
- ITGA2 (integrin subunit alpha 2)
- MDM2 (MDM2 proto-oncogene)
- MYO1E (myosin IE)
- LMO7 (LIM domain 7)
- PRSS3 (serine protease 3)
- RPLP1 (ribosomal protein lateral stalk subunit P1)
- TXNRD1 (thioredoxin reductase 1)
- PDE4D (phosphodiesterase 4D)
- PKP2 (plakophilin 2)
- VCL (vinculin)
- GPRC5A (G protein-coupled receptor class C group 5 member A)
- FHL2 (four and a half LIM domains 2)
- RPS2 (ribosomal protein S2)
- TNFRSF21 (TNF receptor superfamily member 21)
- WWC1 (WW and C2 domain containing 1)
- TMEM45B (transmembrane protein 45B)
- SPTBN1 (spectrin beta, non-erythrocytic 1)
- MUC13 (mucin 13, cell surface associated)
- NAMPT (nicotinamide phosphoribosyltransferase)
- TSPAN8 (tetraspanin 8)
- KTN1 (kinectin 1)
- SERPINB1 (serpin family B member 1)
- RNF145 (ring finger protein 145)
- RPL31 (ribosomal protein L31)
- TMTC2 (transmembrane O-mannosyltransferase targeting cadherins 2)
- PLEKHG1 (pleckstrin homology and RhoGEF domain containing G1)
- MKI67 (marker of proliferation Ki-67)
- ATXN1 (ataxin 1)
- ASPH (aspartate beta-hydroxylase)
- CTNND1 (catenin delta 1)
- ZBTB20 (zinc finger and BTB domain containing 20)
- ARL15 (ARF like GTPase 15)
- NFE2L2 (NFE2 like bZIP transcription factor 2)
- EIF2AK2 (eukaryotic translation initiation factor 2 alpha kinase 2)
- NCOA7 (nuclear receptor coactivator 7)
- SEPTIN10 (septin 10)
- PTEN (phosphatase and tensin homolog)
- PLAUR (plasminogen activator, urokinase receptor)
- EXT1 (exostosin glycosyltransferase 1)
- RIGI (RNA sensor RIG-I)
- CCPG1 (cell cycle progression 1)
- IL6ST (interleukin 6 cytokine family signal transducer)
- ITPR2 (inositol 1,4,5-trisphosphate receptor type 2)
- MX1 (MX dynamin like GTPase 1)
- AKAP9 (A-kinase anchoring protein 9)
- PRAG1 (PEAK1 related, kinase-activating pseudokinase 1)
- NPM1 (nucleophosmin 1)
- CYSTM1 (cysteine rich transmembrane module containing 1)
- CCSER1 (coiled-coil serine rich protein 1)
- CXADR (CXADR cell adhesion molecule)
- NFKBIZ (NFKB inhibitor zeta)
- MX2 (MX dynamin like GTPase 2)
- TAX1BP1 (Tax1 binding protein 1)
- STAT1 (signal transducer and activator of transcription 1)
- SYNE2 (spectrin repeat containing nuclear envelope protein 2)
- IFNGR1 (interferon gamma receptor 1)
- ANTXR2 (ANTXR cell adhesion molecule 2)
- BOD1L1 (biorientation of chromosomes in cell division 1 like 1)
- MAST4 (microtubule associated serine/threonine kinase family member 4)
- DPYD (dihydropyrimidine dehydrogenase)
- FOXP1 (forkhead box P1)
- RPL4 (ribosomal protein L4)
- ABHD17C (abhydrolase domain containing 17C, depalmitoylase)
- UBXN4 (UBX domain protein 4)
- WARS1 (tryptophanyl-tRNA synthetase 1)
- LUC7L3 (LUC7 like 3 pre-mRNA splicing factor)
- SLCO1B3 (solute carrier organic anion transporter family member 1B3)
- STAT3 (signal transducer and activator of transcription 3)
- XPC (XPC complex subunit, DNA damage recognition and repair factor)
- KCNK1 (potassium two pore domain channel subfamily K member 1)
- RHPN2 (rhophilin Rho GTPase binding protein 2)
- TRIM56 (tripartite motif containing 56)
- ELF3 (E74 like ETS transcription factor 3)
- DUSP4 (dual specificity phosphatase 4)
- GOLM2 (golgi membrane protein 2)
- EGR1 (early growth response 1)
- RPL21 (ribosomal protein L21)
- LIMA1 (LIM domain and actin binding 1)
- RAB5A (RAB5A, member RAS oncogene family)
- CENPF (centromere protein F)
- CHD1 (chromodomain helicase DNA binding protein 1)
- HIVEP2 (HIVEP zinc finger 2)
- UGT1A6 (UDP glucuronosyltransferase family 1 member A6)
- EIF1 (eukaryotic translation initiation factor 1)
- DSCAM (DS cell adhesion molecule)
- BCAS3 (BCAS3 microtubule associated cell migration factor)
- PLSCR1 (phospholipid scramblase 1)
- AHCYL2 (adenosylhomocysteinase like 2)
- TSPAN3 (tetraspanin 3)
- SREK1 (splicing regulatory glutamic acid and lysine rich protein 1)
- NEDD4L (NEDD4 like E3 ubiquitin protein ligase)
- ITGA6 (integrin subunit alpha 6)
- TNRC18 (trinucleotide repeat containing 18)
- HLA-B (major histocompatibility complex, class I, B)
- ACBD3 (acyl-CoA binding domain containing 3)
- TNRC6B (trinucleotide repeat containing adaptor 6B)
- ANKRD12 (ankyrin repeat domain 12)
- NOSTRIN (nitric oxide synthase trafficking)
- UBR1 (ubiquitin protein ligase E3 component n-recognin 1)
- MYO1D (myosin ID)

Gene list: Rucaparib (phosphate)_LoVo
Rucaparib (phosphate) perturbation in LoVo cell line (Tahoe Therapeutics)
